Organism: Homo sapiens
Source: Harmonizome dataset Carcinogenome Chemical Perturbation Carcinogenicity Signatures
Set type: small molecule perturbation
Association: gene-small molecule perturbation associations by differential expression of gene following small molecule perturbation
Measurement: gene expression by L1000 assay

Increased expression (1000):
DNM1, ALDOC, ST3GAL5, PLA2G15, DFFA, FOXO4, H2BC21, STX1A, ZDHHC6, MCOLN1, TAC4, LGMN, TBC1D10C, CCND3, PTPN1, GNAI2, H2BC12, NIT1, FCHO1, STIMATE, CARMIL1, CEBPZ, CDPF1, STXBP1, HDGFL3,
ZFP36, NOTCH1, BPHL, PIK3R4, TMEM50A, CCDC92, ADGRE5, ATG2A, ALAS1, GNAI1, MNAT1, MALT1, CBR1, LRPAP1, ARFIP2, NUDT9, ABCF3, SLC25A4, PDE6D, CAB39, ADRB2, POLD4, TMCO1, MAP7, LSR,
YPEL5, PCMT1, DYRK3, MLLT11, RPS6KA1, STUB1, HERC6, BAD, STAT3, ABCC5, GFOD1, PPARD, SLC2A6, SCYL3, CYCS, HMOX1, PPP1R13B, HSPA1A, CASP9, TCEA2, COG2, CNPY4, RAB11FIP1, DNAJB1, CORO1A,
INTS3, EGR1, INPP4B, PLCH2, AMDHD2, LRP10, FGD6, TBPL1, EPHB2, RPA3, GRWD1, GTF2A2, H1-2, H2AC6, TUFT1, LSM1, CYTH1, SLC25A44, DUSP6, HMG20B, ARL3, RTN2, PIK3R3, GCDH, RND1,
TRAFD1, ANO10, SLC27A3, GPR137B, GSTZ1, TERF2IP, ATP6V0B, ID2, GOLGA7, UBE2L6, CGRRF1, BNIP3L, APBB1, PEX11A, ADGRL1, CALM3, MKLN1, VPS28, GOLGB1, SETD3, FIG4, CCL4, PAF1, ARHGEF18, GET3,
STK10, CREG1, KCTD5, ERI3, EPN2, TLE6, IP6K1, GSTP1, TMEM40, EPHA3, DYNC2I1, GET1, TCFL5, LCN2, DHDDS, ARID5A, DERA, CCL3L3, ZFTRAF1, TYW2, PFKM, MAPK8IP2, STAT1, IGFBP3, SPI1,
SH3BP1, FBXL12, SEC22A, NPHS1, KCTD17, UNC93B1, BBS7, MACO1, APH1B, AKAP8L, TCF15, ZMYM1, YTHDF1, MAPRE3, IQCC, TNFSF9, LIG4, RAP1B, MAST3, ZNF646, TIPARP, DTX2, FBXO2, DNAJC8, BIN3,
JADE2, GIN1, UEVLD, CTBP2, BPGM, H2BC5, PBXIP1, ROM1, AP5Z1, SIGIRR, AMN, HAT1, SYNE2, YJU2B, ORMDL2, ACOT8, TPST2, KLHL26, BORCS6, RASAL2, METTL2A, H2BC4, SEMA6C, MAPK3, RASA4,
USP20, SPATA7, SLC12A9, ATP10D, RSU1, ERBB4, WDR47, KLRC1, LOC122526780, PLPPR2, ATP6V0D1, LIAS, OSTF1, PI4K2A, GPR162, SQSTM1, MATK, PIAS3, TSC22D4, DMPK, PGPEP1, CRYZL1, MDFI, CLEC16A, HAO2,
NOSIP, HUNK, ST6GALNAC4, PWP2, ATP11B, BBS4, ATP1B2, LOC112694756, CCDC25, FURIN, NPL, GLCE, E2F2, BBS10, ELAVL3, ATP6V1E1, ACTR6, GJA1, RGPD1, TNFSF12, UNC13A, GSDMB, PRUNE1, VAMP4, ICAM5,
SPSB3, ULBP2, SYP, NPIPB6, BCAS4, GPR153, AAMDC, GIPC1, H2BC9, AAGAB, TRAPPC6A, BTG2, PAOX, MUC3B, ZHX3, PAFAH1B2, GABARAPL2, GM2A, VPS45, FOXO3, NFKBIE, CYP2A13, TTLL3, ABHD6, NME7,
SHARPIN, MSRA, PIGQ, PSMD9, RBBP5, SIRT2, USB1, ZCCHC14, RPS6KB2, CATSPERH, UBE2W, NDUFB7, BCL7B, EBNA1BP2, TNFRSF13B, NDNF, CDKN1C, NRBF2, DGAT1, FAM117A, TTC1, WDR44, PHF1, ASB6, TPMT,
ABCG1, L2HGDH, TPPP, ANKRD46, SATB1, SLC8B1, TNRC6B, UBE3C, MYLIP, TRIM62, CYP21A2, ZDHHC11B, EML1, CBX7, ABHD4, PSMD13, DNM2, PRR13, CD9, TIGAR, ZNF260, ZFC3H1, CXCL2, HINFP, RAB21,
PPP2R5B, SPEG, THRA, WDR19, TKTL1, KRT3, REX1BD, NUCB2, NUP133, SDHB, PICK1, ICAM1, GATA3, IGFALS, SBDS, CACNA1B, CALM1, NEU2, LGI2, TUBG2, PLEKHO2, CCDC71, CSRNP2, FAM53C, BCAS2,
NLGN3, BAMBI, RIDA, PRKAG2, ZBTB48, NCOA3, FOLR3, S1PR5, CNNM4, REM1, SDK2, DCTN3, SMARCD3, NCOA1, AARS1, PPY, CPSF4, MARCHF2, ACOT7, ELOB, SAMD9, PTP4A3, FBXO3, CRIPT, RUBCN,
KIAA0319, MTERF3, PTHLH, LMF1, TTPAL, EVX1, ZNF205, RAC2, ZNF696, GNB5, FUCA1, TMEM121, KATNA1, ADGRF1, ZKSCAN5, TPST1, KANK3, MTMR14, LDHB, INTS8, ZNF34, BCCIP, RFNG, ZNF14, ARAP1,
IFT88, RER1, CLPTM1, RNF114, KLRC3, OSGEPL1, NTRK1, TRAPPC14, GPN3, TREM2, GPR45, IL11RA, PEX14, GCC1, RPS26, CCNJL, IQCE, RRAS, TESK1, TTC12, GAS6, ENPP4, MAPKAPK2, TFCP2, MAP1LC3B,
SCGB1D1, IFT27, JPH2, DOCK3, SUGP1, MPHOSPH8, PSKH1, VIPAS39, DOK7, NEUROG3, FER, DNAJB5, TBXA2R, GAL3ST4, TRAPPC10, TMEM259, RNF170, ANKS1A, SNIP1, CLN5, SERTAD3, CRYM, SLC17A7, SIN3B, PCSK1N,
ROGDI, NSD1, PAIP2B, CACNA1H, SCPEP1, PORCN, CYP11B2, OSTM1, TUBA4A, SOX15, SLC13A2, TNFSF14, KAT6A, DPF1, PDSS2, RBM8A, SLC14A1, RUNX3, PLEKHH3, NPC1, CCRL2, ARPIN-AP3S2, GBA1, SCRN3, SRD5A1,
ASB1, PSME3IP1, DAPK3, PFKFB3, PIAS1, IRF7, SETD1A, ZBTB5, KLHL27, MAGEH1, FBLN2, RNF167, PDCD6, EXOC2, IFT81, BRF2, SNAPC2, INTS5, SGPP1, OPLAH, SLC9A5, ATP6V1C1, PWWP3A, RING1, SLC9A1,
MIOS, EZR, SRGN, DPH2, BBC3, AKR7A2, TEFM, UBL5, AASS, TMEM80, SHB, EFNB2, HAND2, PIBF1, ATP6V0A1, CARD10, SLC35A3, DCAF10, COPB2, TRPC4, P4HTM, FAM174B, CLBA1, MMUT, ABCB9,
H2AC19, RHOT2, BBS9, TAF1C, TARS2, GNG7, DOK1, HSD17B14, H1-10, LTA, ADGRD2, NAGK, PARP6, ERCC2, ARHGAP4, MN1, NAB2, IER5, IFT46, ADAP1, MYO9A, GPR20, ABCB8, PSMA5, DDX46,
IDUA, WIPF2, ADARB1, HPS5, RABAC1, WDR25, KIF5C, GATA2, CNTN2, CCDC28A, PPP2R5A, VRTN, MOK, ZMIZ2, WHR1, DHX29, RCE1, BACE2, HPCAL4, MAPK8IP3, C2CD3, ARHGAP25, SLC49A3, KIAA0513, RNF216,
TOMM40, TBC1D31, HIBCH, RABGEF1, FKBP6, MUC13, KLHL25, MAN1A2, CTR9, DZIP3, KIFC3, PRPF18, CALCRL, PCYOX1, CYP17A1, IFT20, KLHL7, MICALL2, GLT8D2, SKP1, HERC1, FBXL18, DNASE2, MTERF4, MLF1,
B4GALT7, CLDN14, ARL4C, CRX, CD81, TGFB1, PIP5K1C, CBX4, ACAD10, KLHDC10, AUTS2, RTEL1, SOCS2, ZER1, PLA2R1, PROCR, ADA, LTA4H, OCEL1, BUD31, ZNF394, STUM, SRD5A2, DSE, PTPN13,
UBTD1, CYTH4, DAAM2, IFT56, FAM107A, SH2B1, CYP46A1, WIPI2, IMPACT, GNAI3, LSM14B, TM6SF1, FBXL15, CSNK1G1, TAX1BP1, LPAR2, PIK3R2, FASLG, ZNG1A, RMC1, HSFX2, CAP1, TMEM9B, CYTH3, ANGPT2,
LRCH4, COL1A1, RUSC2, TOLLIP, COLQ, CLIP2, CDK10, RASL12, CMTR1, DKKL1, NEK11, TBX4, SLC6A7, SH2D3A, SGMS1, CORO7-PAM16, PPP4R4, TPM2, ITM2C, FAT4, TRIM45, PRKAG1, PEX3, MAPK4, DNAJC28,
HDAC3, DZANK1, EIF4G3, HABP2, CDC37, WFS1, PEX7, MAFK, NOTCH2NLB, SENP2, ARMCX5-GPRASP2, BET1L, SERPINI1, NLRP2B, TCIRG1, ZBTB22, CYP2R1, IRAK4, BCL3, MRNIP, KCNJ4, FLT3LG, NUP93, APP, HLA-E,
SDF2, YIPF2, CDH15, RAB29, CDK7, ZNF35, GATA6, PDE1B, ZNF197, TOP6BL, TSPAN3, TRPS1, KCNK3, SRP54, ZNF574, RAPGEF4, PPM1D, RASGRP2, TEX14, KBTBD4, OSR2, FRS2, PRKD2, DHX57, SAXO6,
IZUMO4, MADD, AHDC1, ARVCF, POP5, MYO5A, DRC9, SMPD1, AK5, ZFR2, VAMP7, STX12, SARAF, THAP1, S100A14, EDC3, IFI6, APOL2, CREM, ASAP3, GPAA1, TBC1D19, CIRSR, FANCE, RGS9BP,
MSH5, KHDC4, MKNK1, ATF7IP2, ISYNA1, ZNF7, CXCR4, SSTR5, ZBED8, ADAMTSL2, BLVRB, COG7, TRIM68, RPS6KA2, LRAT, DDX51, LUZP1, ATG12, KCNN3, CHMP1B, PDCD1, NME5, FAM110D, TMEM50B, IQGAP1,
MARK2, BORCS8, SGSM3, SLC29A3, SPINT2, BCAT2, DHX58, CDKN2D, ELL, ACKR3, SIPA1, PAFAH2, FERRY3, ELP4, POLR2J3, SHC1, TERF1, TMEM63A, RASL11B, MAF, OPTN, PPP1R16B, TAOK2, NELL2, KIAA0040,
DAG1, TMEM35A, UNC45A, MEGF6, COX7A1, PSPN, DACH1, EFNA3, SACK1E, RXRB, DPY19L4, TXNIP, ARHGAP8, SNAP29, NXPH4, ZNF16, EPHB1, YY1AP1, SLC12A3, GCC2, AGAP2, CYB5R1, TAF12, TESK2, THAP3,
SLC22A17, EHD3, AKAP8, FBXO40, SPATA2, LZTFL1, NR1I3, DNTTIP2, CDA, ADAM30, FKBPL, DGCR2, PINK1, VPS37B, NGB, RELB, NCR3, CELF3, MTMR6, CLCN1, ASXL3, CFAP44, DUX4, PIM2, EPAS1,
FOXC1, PPFIA3, LEMD3, MFAP3, HHAT, ERCC5, MTCH1, LHX5, WDTC1, VPS33B, SREK1IP1, BCKDHA, GJB5, TSPYL2, PAFAH1B3, RASSF7, DLL3, SYT12, FASTKD5, AKAP3, RASA4B, MXI1, ZNF224, UBAP1, XYLT2,
HIC1, LIN37, RTF2, TP53BP1, TRIM23, LOC102724428, H2AC7, GDAP1, ZNF322, TMEM14A, POFUT2, ZNF506, F11R, ADRA2C, DNAJB4, IFNG, TNFSF10, STAU2, TMEM59L, CLTB, EFNB1, RIC8A, UCN, S100A5, H2AC11,
ACBD4, SMTN, SEPTIN5, ZNF143, ATP5IF1, UFSP2, OSER1, ERCC6, CAV2, HECA, SERPINE1, PDCL, CAB39L, MRC2, CPLX3, GNA12, PJA1, NGF, SLC1A1, ADRA2B, SPTLC2, GPATCH3, CLDN10, IL21R, CPT2,
MT1M, CFAP410, GPATCH1, KCNIP2, UFD1, ATP6V0E1, TEAD3, HIF1AN, MAN2B1, ARL15, HOOK2, KCNIP1, CALB1, CALHM2, RSF1, CSPP1, NEUROG1, TUSC2, KIR3DL2, CDK5R2, WNT4, FOXC2, BTN3A1, GFRA1, GJC2,
MVP, PAPSS2, MPPED1, NLRP2, OGA, NOTCH2, CCL24, CNTN1, TDRKH, MAP3K3, ALKBH1, NECAP2, UPF2, FABP3, SLC10A3, TNFRSF14, KCNK10, DRC11, APPBP2, SLK, EHD1, SYF2, TRIM11, GALNT8, TCAP,
ARMCX2, TMEM184B, EID1, HRH3, KCNJ5, CDYL, GPATCH2L, CAND2, CD40, EPHA7, LRRN3, NR3C2, ZNF302, VAV1, RIMS3, PKNOX1, SAP25, SLC16A4, MORN1, SLAMF1, TECR, CACTIN, AKTIP, CCIN, FAM114A2

Decreased expression (602):
SLC5A6, KEAP1, HMGA2, ETFB, TIMM9, PSMG1, CCDC86, PLOD3, PGM1, FOSL1, NFKBIA, SLC35F2, IARS2, CDK4, CD320, TRIB3, ADI1, RRAGA, DSG2, NUP85, PPP2R3C, CNDP2, CRYZ, TLCD3A, HEATR1,
RPIA, DHRS7, SPAG4, SCCPDH, PCBD1, PCCB, TCERG1, CCNA2, STAP2, THAP11, TNFRSF21, TSPAN4, POLR2I, SUV39H1, SPAG7, PLEKHJ1, DCTD, DNAJA3, MRPS2, MYC, CDKN1B, PYCR1, GLOD4, MRPS7, B4GAT1,
MRPL58, SOAT2, RPS4Y1, UBE2C, NNT, LAP3, TCTN1, ECH1, CDK1, SLC25A13, CDC20, ITGB5, LRRC41, PLK1, BDH1, ENOPH1, FBXO7, SENP6, ANXA7, IDH1, SUMO4, NETO2, SQOR, ASGR2, MAPK13,
LPGAT1, ACOT2, TM9SF3, ACOT9, IGF2BP2, TATDN2, ITIH2, SYPL1, FOXM1, FAIM, FHL2, TMEM109, PROS1, RAP1GAP, LSM6, MYLK, AHSG, PHF2, NSMAF, MRPS16, TSPAN6, FAM216A, DECR1, WDR12, MRPL12,
IFRD2, CNPY3, TEAD4, SACM1L, GNAS, PAICS, PSMB10, PSMD10, GBE1, DCK, RBM15B, MICALL1, GNPDA1, APOH, HSPD1, CASC3, TIMM13, TMEM94, HMGCS1, TMEM97, ANAPC1, MZT2A, MTR, NFE2L2, APOA2,
PHKA1, MGST2, UBA2, ERBB3, UTP20, MZT2B, AMBP, HSPB1, GAS2, NGRN, LOC124907782, UCK2, PUF60, LMNB1, AURKB, ANP32B, SHMT2, POLR3E, RPS6KA3, SIAH2, FIS1, TTC19, TXNDC5, CHEK1, SPTAN1,
MRPL15, JPT1, LRRC40, ADSS2, PSMA3, BAZ1A, APOB, SMPD4, NID1, PTPN3, ANKRD10, ZBED1, MYBL2, TIMCC, USP13, LRRC8D, CTDNEP1, TPM1, CEP170, GTPBP6, GALE, SERPINF1, SOX5, PLA1A, SRMS,
LAMC1, APOA1, DNM1L, ZZZ3, PFAS, TOP2A, HADH, POLE2, C5, SSUH2, C2CD5, NUP88, ASPSCR1, BIRC2, NAT9, ZCCHC8, NR2F6, TTLL12, GTPBP8, CHPT1, HACD1, RELN, SEC23A, PRPSAP1, PPP1R8,
GDF15, PTPRK, COCH, IGFBP1, CMPK1, CPNE2, BNIP3, SMYD2, SLC20A1, RHOBTB1, HJURP, UGGT1, ALDH1A1, URB2, CARS2, DEPDC1, PACSIN3, NOP14, NCK2, ITPRID2, SERPINA7, IRAK1, A2M, PRPS2, ABT1,
MTARC1, MAPK1IP1L, PLS3, TICAM1, PCK2, RFX7, MRPL3, ACTR10, SCRN1, USP22, RCN1, OXA1L, SERPINC1, SINHCAF, SAP30BP, DUS1L, HPD, ORM2, PDIA5, MELK, ZNF274, GABPB1, EVPL, MRPL24, CCNB1,
LRRC61, MORC4, NISCH, HEBP1, CD58, BIRC5, INHBE, ALCAM, ACSS3, ADPGK, MTO1, ICAM3, CLPX, RRP12, ATIC, DAZAP1, RCC1L, C1QBP, GNG5, NUP153, REEP5, MBNL1, ATF5, CCNJ, PGAM4,
TLE1, GNG4, CDC73, MRPL23, CAPN15, PIH1D1, SCMH1, IL4R, SLC47A1, CD99, TSKU, TMED5, IPO5, SMAGP, EXOSC8, KCTD15, CHURC1-FNTB, ASGR1, TBCB, FGFR4, SRPX, CPB2, NRIP1, F5, AIMP2,
GNAQ, MRPL35, CDT1, ALDH3A1, VGLL4, HSPE1, DARS1, ADORA2B, MARCKSL1, CRTAP, CAPZA1, MRM3, SERPIND1, SPHK1, TRIP13, A1CF, SOAT1, FARP1, P4HA2, MXRA8, AGPS, GYPC, NES, ITGAE, SGSH,
MRPL18, IMP4, SMN2, HDAC2, SNRPA, MTHFD1, SLC7A5, PPP1R14B, CNIH1, ZNF672, TPGS2, IARS1, SELL, CTSL, ANKRD44, DENND4B, BTBD2, NUP62, WDR74, HIF1A, NCAPH, ERBB2, POLE, PGAP4, TF,
MDN1, ST6GALNAC2, KRT8, TP53, DCBLD2, IBTK, DPP3, CHD1L, RNF208, CAPNS1, YARS2, MBNL3, TTK, PEG10, PRPF40A, ZMYND11, RAD54L, FOXN3, LPP, NUP54, THOC1, SLC35B1, PRPF8, GTSE1, CYTL1,
SEPHS1, CCT3, PROSER1, RAD23B, APOBEC3A_B, MRPL34, GRID1, EIF2B4, MAPK6, NCSTN, SNX5, NDUFAF4, NPC1L1, PTCD3, RAN, CCT5, CIDEB, PPRC1, PATZ1, USP11, TTF2, SLC7A1, RTCA, FOXRED2, PLP1,
ELOVL6, HNRNPA3, ABCE1, RFC3, UBE2E3, ZWINT, ITFG1, CDC50A, CCL19, CERS2, TMEM43, NIT2, TFDP1, ALDH5A1, ANK3, PTPN9, DDX28, ECI2, SP3, CEBPG, GPC3, RNPEP, EEF1AKMT3, CTSC, SERPINF2,
HMGB1, ACADM, SEMA3G, NUBP2, FAT1, SEPTIN9, CASP8, GTF3A, PXMP2, CARHSP1, AGA, NENF, DEAF1, PSAT1, NEK3, CPSF7, ERAL1, GFPT1, MAP3K4, MCM5, MYDGF, MAD2L1, TXLNA, SSRP1, TUBG1,
DTL, NSD2, DUSP3, HIPK3, TPX2, MRPL19, SH3GLB1, GYG2, ERLIN1, RANGRF, NME1, NOMO3, RAB11FIP2, CNPY2, ASPM, NRXN3, LSM7, CETN3, OXCT1, APOC3, RBFA, EPCAM, P3H1, SLC25A38, GAR1,
ABCC2, F8A2, NT5DC2, WSB2, ABCB4, PHF10, RGS2, MRPS18B, CTPS1, ATP8A2, PDLIM2, TOR1A, RPN1, NARS2, HOXA5, NR1H4, ATP5PD, ALDH18A1, ELOVL2, MTMR2, TMEM177, USP6, BANK1, TMEM33, BPIFA1,
CAAP1, ABL1, VARS1, QTRT1, PLOD2, UNC50, DLAT, SMC4, MEX3D, ADAMTS3, KCNK12, PFDN2, FXN, SLC1A4, FADS2, ITIH3, ERP29, SMAD3, SMC5, ARSL, CLEC11A, MATN3, HDDC2, STEAP1, BNC2,
FGL1, LIF, MED24, MBL2, LYRM1, MAP4K4, SERPINH1, CPNE1, KRT18, FLT3, CRELD2, FEN1, HLA-DOB, PTPRZ1, MAGED4B, QTRT2, AURKA, MTF2, LRFN4, ISOC1, CHST10, SYNCRIP, VAT1, MED17, KCNS1,
PARP4, ENTR1, WEE1, REV3L, MED28, KIF4A, ENTPD6, FBXW4, GTF2IRD1, GGH, MTPAP, CST3, SPACA9, TACC3, GEMIN2, SERPINA1, GCHFR, NPM3, IFNA13, ACLY, GLDC, ERO1A, AASDHPPT, BRD3, NDUFB4,
DCT, TRMT11, TMEM123, TRIP12, ARL5A, CAPRIN2, UFL1, KIF18B, GCFC2, COL18A1, ASCC3, NAGPA, HHEX, URM1, C1S, LYZ, NHEJ1, CDK16, WASHC4, NANOS3, NAT10, FBF1, AGMAT, PUS1, KANK1,
HYOU1, PRKAB2

Gene list: CRCGN014_HEPG2_24H:M15
vorinostat 5.0 um perturbation at 24 h in HEPG2 (Carcinogenome)
